# CPC002 HA1E 24H-endecaphyllin x-10.0

Organism: Homo sapiens
Source: Enrichr library LINCS L1000 Chem Pert
Set type: genes differentially expressed after treatment with a drug or compound
Resource: https://clue.io/

Up-regulated or higher (90):
ADRA1A, AGER, ALDH3B1, ANAPC5, AP2B1, ARHGAP12, ARHGAP28, ARID4B, ASPN, ATP1B1, ATP6V0C, ATRAID, BRD3OS, BTF3P11, CALM1, CCR1, CD163, CHAC1, CHRNA2, CTNNAL1, CYP2E1, DEFB1, DLD, DNAJB4, DYNC1LI2,
FERMT2, FSD1, GCLC, HNRNPH2, HSPA13, HSPG2, HUNK, IGF1R, IGHM, IGHMBP2, IKZF1, INO80B, IPO7, IREB2, ITGA2B, ITGB1BP1, KAT7, KCND3, KCNJ5, KCNK7, KHDRBS3, LHCGR, LIMCH1, LY75, MAP7,
MLEC, MPP3, MTCL1, NOP56, NPEPL1, NPRL3, NRXN2, OSBPL7, PAH, PATJ, PCBD1, PCNA, PEBP1, PGGT1B, PHKA1, RBKS, REEP4, RFC5, RPA1, RPAIN, RPAP1, RREB1, SASH3, SMARCA5, SNX11,
TAF9B, TAPBPL, TG, TGM1, TGM2, TJAP1, TM4SF1, TMPRSS3, TNFAIP8, TOX4, XPNPEP1, YME1L1, YRDC, ZNF10, ZNF783

Down-regulated or lower (56):
- CIB2 (calcium and integrin binding family member 2)
- PPP1R17 (protein phosphatase 1 regulatory subunit 17)
- EDDM3B (epididymal protein 3B)
- DCP1A (decapping mRNA 1A)
- GTF2H3 (general transcription factor IIH subunit 3)
- CLCA2 (chloride channel accessory 2)
- PRKACA (protein kinase cAMP-activated catalytic subunit alpha)
- CELA2B (chymotrypsin like elastase 2B)
- ST3GAL5 (ST3 beta-galactoside alpha-2,3-sialyltransferase 5)
- ARID1A (AT-rich interaction domain 1A)
- ARHGAP35 (Rho GTPase activating protein 35)
- NTRK2 (neurotrophic receptor tyrosine kinase 2)
- STIMATE (STIM activating enhancer)
- REX1BD (required for excision 1-B domain containing)
- SLC2A6 (solute carrier family 2 member 6)
- ASAP3 (ArfGAP with SH3 domain, ankyrin repeat and PH domain 3)
- BIRC2 (baculoviral IAP repeat containing 2)
- CCDC33 (coiled-coil domain containing 33)
- ILK (integrin linked kinase)
- TLCD3A (TLC domain containing 3A)
- UBE2J1 (ubiquitin conjugating enzyme E2 J1)
- ADH5 (alcohol dehydrogenase 5 (class III), chi polypeptide)
- WDR26 (WD repeat domain 26)
- CENPS (centromere protein S)
- PRB1 (proline rich protein BstNI subfamily 1)
- DEPDC5 (DEP domain containing 5, GATOR1 subcomplex subunit)
- ERAL1 (Era like 12S mitochondrial rRNA chaperone 1)
- GHR (growth hormone receptor)
- HLF (HLF transcription factor, PAR bZIP family member)
- ESRRA (estrogen related receptor alpha)
- ATP2B1 (ATPase plasma membrane Ca2+ transporting 1)
- CCDC40 (coiled-coil domain 40 molecular ruler complex subunit)
- APC2 (APC regulator of Wnt signaling pathway 2)
- GH1 (growth hormone 1)
- NMT1 (N-myristoyltransferase 1)
- CACNB1 (calcium voltage-gated channel auxiliary subunit beta 1)
- H2AC11 (H2A clustered histone 11)
- GADD45B (growth arrest and DNA damage inducible beta)
- CD40 (CD40 molecule)
- HHEX (hematopoietically expressed homeobox)
- GULP1 (GULP PTB domain containing engulfment adaptor 1)
- C6orf62 (chromosome 6 open reading frame 62)
- CLDN7 (claudin 7)
- MELK (maternal embryonic leucine zipper kinase)
- ALPL (alkaline phosphatase, biomineralization associated)
- DHRS2 (dehydrogenase/reductase 2)
- B9D2 (B9 domain containing 2)
- ATP6V1F (ATPase H+ transporting V1 subunit F)
- GNG11 (G protein subunit gamma 11)
- AKR1C1 (aldo-keto reductase family 1 member C1)
- PUM2 (pumilio RNA binding family member 2)
- DCPS (decapping enzyme, scavenger)
- ARL4C (ARF like GTPase 4C)
- GRN (granulin precursor)
- NKAPD1 (NKAP domain containing 1)
- ERG (ETS transcription factor ERG)
